Gene set: CPC012 PC3 24H-k784-3131-10.0
Species: Homo sapiens
Database: Enrichr library LINCS L1000 Chem Pert
Set type: genes differentially expressed after treatment with a drug or compound
Resource: https://clue.io/

Up-regulated or higher (50):
- AMZ2 (archaelysin family metallopeptidase 2)
- OGT (O-linked N-acetylglucosamine (GlcNAc) transferase)
- CFDP1 (chromatin remodeling protein CFDP1)
- PTK2B (protein tyrosine kinase 2 beta)
- WASHC3 (WASH complex subunit 3)
- CRBN (cereblon)
- ABCD3 (ATP binding cassette subfamily D member 3)
- CEP76 (centrosomal protein 76)
- BET1 (Bet1 golgi vesicular membrane trafficking protein)
- DNAI2 (dynein axonemal intermediate chain 2)
- EPHX2 (epoxide hydrolase 2)
- KRT6A (keratin 6A)
- ABR (ABR activator of RhoGEF and GTPase)
- BLZF1 (basic leucine zipper nuclear factor 1)
- CCKAR (cholecystokinin A receptor)
- GAPDH (glyceraldehyde-3-phosphate dehydrogenase)
- ITGA4 (integrin subunit alpha 4)
- CLEC16A (C-type lectin domain containing 16A)
- DSP (desmoplakin)
- MSX1 (msh homeobox 1)
- ERLIN1 (ER lipid raft associated 1)
- NOSIP (nitric oxide synthase interacting protein)
- PCCB (propionyl-CoA carboxylase subunit beta)
- ALDH3A1 (aldehyde dehydrogenase 3 family member A1)
- POLD4 (DNA polymerase delta 4, accessory subunit)
- CROCC (ciliary rootlet coiled-coil, rootletin)
- TJAP1 (tight junction associated protein 1)
- APOE (apolipoprotein E)
- ULK2 (unc-51 like autophagy activating kinase 2)
- ARHGAP19 (Rho GTPase activating protein 19)
- TNFAIP8 (TNF alpha induced protein 8)
- NRP2 (neuropilin 2)
- BTN3A3 (butyrophilin subfamily 3 member A3)
- CDC40 (cell division cycle 40)
- PHKB (phosphorylase kinase regulatory subunit beta)
- FAM53C (family with sequence similarity 53 member C)
- BNC2 (basonuclin zinc finger protein 2)
- AKAP9 (A-kinase anchoring protein 9)
- CDHR1 (cadherin related family member 1)
- ARHGAP12 (Rho GTPase activating protein 12)
- PKLR (pyruvate kinase L/R)
- SMC1A (structural maintenance of chromosomes 1A)
- ASRGL1 (asparaginase and isoaspartyl peptidase 1)
- GNAT1 (G protein subunit alpha transducin 1)
- ELK4 (ETS transcription factor ELK4)
- TAFAZZIN (tafazzin, phospholipid-lysophospholipid transacylase)
- PHACTR1 (phosphatase and actin regulator 1)
- C1QB (complement C1q B chain)
- ACTL6B (actin like 6B)
- VAV3 (vav guanine nucleotide exchange factor 3)

Down-regulated or lower (35):
FZD7, LSR, ANAPC5, CDS1, APRT, MOG, CYP2A7, CAPNS1, ALDH3B1, TRIM2, ZNHIT6, CREBBP, ZNHIT2, LPCAT4, SPAG7, OR10J1, PSMG1, CRYZ, EPRS1, AMOTL2, CNOT7, GPATCH8, CD164, CTTN, EID1,
STAT5B, ATRX, P2RY13, HNF4A, ADAMTS7, ZNF783, GABBR1, RADX, CAPRIN1, IDH1
